Gene set: BRD-K88510285_B675700.cdx_HCC15_6.0_h_0.04_um
Species: Homo sapiens
Database: Harmonizome dataset LINCS L1000 CMAP Signatures of Differentially Expressed Genes for Small Molecules
Set type: small molecule perturbation
Association: gene-small molecule associations by differential expression of gene following small molecule perturbation
Measurement: gene expression by L1000 assay

Increased expression (64):
- 1060P11.3
- ALDH2 (aldehyde dehydrogenase 2 family member)
- ASNS (asparagine synthetase (glutamine-hydrolyzing))
- BAG3 (BAG cochaperone 3)
- BLVRB (biliverdin reductase B)
- CA4 (carbonic anhydrase 4)
- CD40 (CD40 molecule)
- CD55 (CD55 molecule (Cromer blood group))
- CHAC1 (ChaC glutathione specific gamma-glutamylcyclotransferase 1)
- CHI3L1 (chitinase 3 like 1)
- CRABP2 (cellular retinoic acid binding protein 2)
- CXCL10 (C-X-C motif chemokine ligand 10)
- CXCL11 (C-X-C motif chemokine ligand 11)
- CXCL13 (C-X-C motif chemokine ligand 13)
- CXCL9 (C-X-C motif chemokine ligand 9)
- DDIT3 (DNA damage inducible transcript 3)
- DNAJB1 (DnaJ heat shock protein family (Hsp40) member B1)
- EIF5 (eukaryotic translation initiation factor 5)
- EPN2 (epsin 2)
- EXT1 (exostosin glycosyltransferase 1)
- FOXO1 (forkhead box O1)
- GAGE3
- GBP1 (guanylate binding protein 1)
- GPNMB (glycoprotein nmb)
- GUSBP11 (GUSB pseudogene 11)
- HERPUD1 (homocysteine inducible ER protein with ubiquitin like domain 1)
- HSPA6 (heat shock protein family A (Hsp70) member 6)
- HSPH1 (heat shock protein family H (Hsp110) member 1)
- IER5 (immediate early response 5)
- IFRD1 (interferon related developmental regulator 1)
- IGHD (immunoglobulin heavy constant delta)
- IGHM (immunoglobulin heavy constant mu)
- IGKV1-5 (immunoglobulin kappa variable 1-5)
- IGKV4-1 (immunoglobulin kappa variable 4-1)
- IGL (immunoglobulin lambda locus)
- IGLJ3 (immunoglobulin lambda joining 3)
- IGLL3P (immunoglobulin lambda like polypeptide 3, pseudogene)
- IGLV2-23 (immunoglobulin lambda variable 2-23)
- IGLV3-19 (immunoglobulin lambda variable 3-19)
- IPO13 (importin 13)
- JCHAIN (joining chain of multimeric IgA and IgM)
- KRT15 (keratin 15)
- KRT23 (keratin 23)
- MMP2 (matrix metallopeptidase 2)
- MZB1 (marginal zone B and B1 cell specific protein)
- OPTN (optineurin)
- OSER1 (oxidative stress responsive serine rich 1)
- PCK1 (phosphoenolpyruvate carboxykinase 1)
- PELI1 (pellino E3 ubiquitin protein ligase 1)
- PLA2G4A (phospholipase A2 group IVA)
- POU2AF1 (POU class 2 homeobox associating factor 1)
- PTPRO (protein tyrosine phosphatase receptor type O)
- RGS2 (regulator of G protein signaling 2)
- S100A12 (S100 calcium binding protein A12)
- S100A8 (S100 calcium binding protein A8)
- SCGB1D2 (secretoglobin family 1D member 2)
- SOD2 (superoxide dismutase 2)
- SST (somatostatin)
- TFAP2C (transcription factor AP-2 gamma)
- TMEM158 (transmembrane protein 158)
- TNFRSF17 (TNF receptor superfamily member 17)
- TXNL4B (thioredoxin like 4B)
- VAMP1 (vesicle associated membrane protein 1)
- VTCN1 (V-set domain containing T cell activation inhibitor 1)

Decreased expression (54):
- PMP22 (peripheral myelin protein 22)
- DUSP4 (dual specificity phosphatase 4)
- NRN1 (neuritin 1)
- TYRP1 (tyrosinase related protein 1)
- ANXA5 (annexin A5)
- VCAN (versican)
- DLC1 (DLC1 Rho GTPase activating protein)
- TENT5A (terminal nucleotidyltransferase 5A)
- ELK3 (ETS transcription factor ELK3)
- ACTA2 (actin alpha 2, smooth muscle)
- FOLR1 (folate receptor alpha)
- LIMCH1 (LIM and calponin homology domains 1)
- SRPX (sushi repeat containing protein X-linked)
- DUSP6 (dual specificity phosphatase 6)
- NFIB (nuclear factor I B)
- HOXC6 (homeobox C6)
- NR2F2 (nuclear receptor subfamily 2 group F member 2)
- CTNNAL1 (catenin alpha like 1)
- ABHD2 (abhydrolase domain containing 2, acylglycerol lipase)
- TACSTD2 (tumor associated calcium signal transducer 2)
- GPX1 (glutathione peroxidase 1)
- DCLK1 (doublecortin like kinase 1)
- SFN (stratifin)
- HS3ST1 (heparan sulfate-glucosamine 3-sulfotransferase 1)
- SOX4 (SRY-box transcription factor 4)
- GDF15 (growth differentiation factor 15)
- HES1 (hes family bHLH transcription factor 1)
- PIP4K2B (phosphatidylinositol-5-phosphate 4-kinase type 2 beta)
- ARL6IP5 (ARF like GTPase 6 interacting protein 5)
- IGFBP4 (insulin like growth factor binding protein 4)
- SORBS3 (sorbin and SH3 domain containing 3)
- MSX1 (msh homeobox 1)
- SPATS2L (spermatogenesis associated serine rich 2 like)
- MX2 (MX dynamin like GTPase 2)
- KIT (KIT proto-oncogene, receptor tyrosine kinase)
- AGTR1 (angiotensin II receptor type 1)
- TGFBR2 (transforming growth factor beta receptor 2)
- PDLIM2 (PDZ and LIM domain 2)
- F2R (coagulation factor II thrombin receptor)
- TCIM (transcriptional and immune response regulator)
- THBS1 (thrombospondin 1)
- F13A1 (coagulation factor XIII A chain)
- BMI1 (BMI1 proto-oncogene, polycomb ring finger)
- DKK1 (dickkopf Wnt signaling pathway inhibitor 1)
- HOXA10 (homeobox A10)
- CPVL (carboxypeptidase vitellogenic like)
- LY6E (lymphocyte antigen 6 family member E)
- SORBS2 (sorbin and SH3 domain containing 2)
- MAP1B (microtubule associated protein 1B)
- IGFBP3 (insulin like growth factor binding protein 3)
- LOX (lysyl oxidase)
- CRIP1 (cysteine rich protein 1)
- CST3 (cystatin C)
- IGFBP7 (insulin like growth factor binding protein 7)
